# A549 PD173074 1ΜM 24H

Organism: Homo sapiens
Source: Enrichr library Sciplex Drug Perturbation Signatures 2025
Set type: genes differentially expressed after treatment with a drug or compound
Resource: https://jaspar.elixir.no/

Up-regulated or higher (499):
AATF ABHD2 ACOT7 ACTN4 ACTR2 ADAM15 ADGRG6 ADNP AGO3 AGPS AKR1B10 AKR1C1 AKR1C3 ALCAM ALDH1A1 ALDH3A1 ALDH7A1 AMBRA1 ANAPC5 ANKLE2 ANXA1 ANXA4 ANXA8L1 AP2A1 APPBP2
APRT APTX ARHGAP11B ARHGAP44 ARHGEF7 ARL13B ARPC4-TTLL3 ARPC5 ASH1L ASPH ATAD1 ATAD5 ATF7IP2 ATG7 ATP2B1 ATP8B1 ATP9B ATRAID AXIN1 B4GALT1 BAZ1A BBX BCAP31 BIN3 BIRC5
BMP6 BMPR2 BORCS5 BRI3BP BTBD1 CADM2 CALD1 CALM1 CAMK2N1 CAMSAP2 CBX1 CCDC47 CCDC91 CCND1 CCND3 CCT2 CCT3 CCT4 CD81 CD99L2 CDC27 CDK11B CDK13 CENPE CENPF
CENPI CENPO CEP112 CEP290 CEP97 CHCHD3 CHMP2A CINP CKAP4 CKAP5 CLPTM1 CLSTN1 CLU CMIP CNOT1 COG5 COPB1 COPS6 COX5B COX6A1 COX8A COXFA4 CPLX2 CPSF3 CSDE1
CSNK2A2 CTSB CWC27 CYB5B CYBA CYP24A1 DARS1 DCAF12 DCAF7 DCP1A DCTN1 DDOST DDX17 DDX42 DEGS1 DGKD DHCR24 DHDDS DHTKD1 DIAPH2 DICER1 DIP2B DLAT DLG1 DNAJA3
DNAJC11 DNAJC5 DNM1 DNM2 DOCK5 DPP8 DSCAM DST DUS2 DUSP16 E2F3 EBPL EEA1 EHMT1 EIF3B EIF3E EIF3H EIF4G3 EIF5AL1 EMC3 ENO1 EPB41L2 EPB41L4A EPS8 ERC1
EVI5 EVL EXOSC1 EXT1 FAF2 FAM168B FANCA FARSB FAT1 FBXL5 FBXO36 FBXW11 FEM1B FGFR1 FLNB FRAS1 FRYL FTH1 FTL FXYD5 GALNT14 GALNT2 GAPDH GATA3 GCNT2
GEMIN5 GIGYF1 GINM1 GLIS3 GMPS GNG5 GNPDA1 GOLGA4 GPAA1 GPBP1 GPC6 GPX2 GSK3B GULP1 HACD3 HADHB HCFC1 HDAC2 HECW1 HJURP HMMR HNRNPA1 HNRNPUL1 HP1BP3 HSPB1
HSPD1 HUWE1 IKBIP IL6R ITGB1 ITM2B JAK1 JAK2 JPT1 KAT6B KDELR1 KIAA0232 KIF11 KIF18B KNOP1 KPNB1 KRT18 KRT19 KRT7 KRT8 KRT81 KYAT1 LDHA LINS1 LMNA
LOC112694756 LPP LRIF1 LRIG1 LRP6 LRRC59 MACF1 MAP3K2 MAP4K3 MAP7 MAPKBP1 MARCHF5 MARCHF7 MED27 MELK METAP1D METTL8 MGST1 MGST3 MIPOL1 MKI67 MLLT10 MMS22L MRPS5 MRRF
MTA1 MTA3 MTHFD1L MTPN MYBBP1A MYCBP2 MYO10 MYO19 MYO5A MYO5C MYOF NAA15 NAA25 NAA50 NBEAL1 NBR1 NCAPD2 NCOA3 NDFIP2 NDUFAF6 NHSL3 NR2F6 NRCAM NRG4 NSA2
NSD1 NSD3 NUDC NUDCD1 NUP153 NUP214 OLFM2 ORC5 P4HB PA2G4 PACSIN2 PAICS PAK4 PARD6B PARP1 PARVB PBX1 PCDH9 PDE10A PDIA6 PDPR PDZD8 PEBP1 PEG10 PFN1
PHGDH PHKB PILRB PKM PLCH1 PLEC PLEKHM2 PLP2 PNPT1 POLN POLR2D POLR2E PPHLN1 PPIB PPP1CC PPP2R1A PPP2R5C PPP3CA PRDX1 PRKCI PRKD2 PROC PRPF38B PRPF40A PRR11
PSD3 PSMA7 PSMC4 PTGES2 PTGES3 PTMA PTPRM PUF60 PYDC1 QKI R3HDM1 RAB2A RAB7A RABL6 RACK1 RAN RDX REEP4 RICTOR RIPK2 RNF115 RNF149 RNF217 RNF4 ROBO1
ROCK2 RPL12 RPL15 RPL27 RPL27A RPL28 RPL30 RPL34 RPL35A RPL37A RPL38 RPL7A RPLP2 RPN2 RPS16 RPS3 RPS4X RREB1 RRM2 RSPO3 RSRC2 RTN3 RTN4 S100A6 S100PBP
SAE1 SAMD8 SCARB2 SCD SDC1 SEL1L SEL1L3 SEMA3A SENP1 SERP1 SETX SH3D19 SHTN1 SIGMAR1 SIK3 SIVA1 SLC25A17 SLC35D4 SLC38A1 SLC38A12 SLC38A9 SLC39A11 SLC7A1 SLC7A5 SLF2
SMC3 SMC6 SMG1 SMIM44 SNRPA SNRPB SNX19 SNX5 SPOP SPSB1 SPTAN1 SPTBN1 SRC SRP72 SRPK1 SSR1 STIP1 STRN3 SYPL1 TAC4 TANC1 TEAD1 TFDP2 TGIF1 THADA
TIMM50 TKT TLE1 TLE5 TLK2 TM4SF4 TM9SF3 TMED3 TMEM230 TMEM245 TMEM50A TMPO TNFRSF10A TNS3 TOMM20 TOP2A TOP3A TP63 TPI1 TPM3 TPR TPX2 TRAM1 TRIM28 TRIM3
TRIP12 TRPC4AP TTC1 TTF2 TUBA1C TUBGCP2 TULP4 TXNRD1 UACA UBE2D2 UBE2E2 UBL3 UBN1 UCK2 UIMC1 ULK2 USP14 USP32 USP37 UTP20 VAMP8 VCP VIM VOPP1 VPS53
WASHC4 WDHD1 WDPCP WDR11 WDR12 WDR36 WDR62 WRN WWC3 XPO1 XRN1 YWHAB ZBTB35 ZBTB38 ZBTB7A ZC3H3 ZC3HC1 ZMYM2 ZNF124 ZNF16 ZNF451 ZNF609 ZNRF3 ZSWIM8

Down-regulated or lower (500):
RAP1GAP2, CREBBP, CTBP2, NEDD4, ZNF618, SMAD3, ANKRD27, NT5C2, ABTB2, FGD6, CFH, CDC42BPB, STX8, KYNU, SLC16A4, MAP2K5, RERE, SQSTM1, TNFRSF1A, AGR2, PTTG1IP, MYO18A, LRPPRC, HIP1, SVIL,
GLDC, THRB, ANKRD17, IFT74, CACNA2D1, ZNF638, MACROD2, MAP1B, SLC2A3, GDNF, ANK3, DMXL1, ZYG11B, THSD4, HSP90AB1, FOSL1, SMYD3, ZEB1, RNF19A, EXOC6, ARFGEF3, ZSWIM7, TPM4, CLIP2, SOX4,
ABCC3, STAT3, CLIP4, DKK1, FAM193A, CEACAM19, SPIDR, RAP1B, FA2H, SYNCRIP, NUP98, ADCY9, CAPZB, SNRPD2, ARHGAP26, CD59, PCM1, PTPRK, GRAMD1B, VPS54, ST3GAL3, SHANK2, SYAP1, SHISA5, MAML3,
IGF2BP3, EPB41, RPAP2, RPL23, NCKAP1, SLC38A10, SLC25A21, PLD3, DAZAP2, ZNF148, RAD51B, FAM168A, PLEKHA6, ZSWIM6, RPS27L, IQGAP1, E2F6, CRK, ABL1, BPTF, STK24, GFPT1, DRC8, EFNA5, TM7SF3,
CPNE8, PYGB, DOCK10, ZNF644, PLIN3, BRCC3, CHD9, EDN1, PHF14, KDM5B, REV3L, UBE2G2, ACVR1, SETD5, PTPRA, GPCPD1, ASPSCR1, SPRED2, TAX1BP1, SQLE, NTN4, TM4SF1, LRRFIP2, ST3GAL2, OSBPL6,
FOSB, MRTFB, ADAM10, TAF2, FRMD3, FGB, MORF4L1, SMAD2, SIPA1L3, CENPB, LTBP1, TSG101, RESF1, RBM39, MLPH, ETV5, RANBP17, MAP3K5, NR3C1, PAPSS2, LGR4, TMCC1, TMEM135, HSP90B1, ABCC2,
PLAA, PTK2, LIMS1, CDK19, CBL, XRN2, CEP95, NUMB, MCU, GARRE1, VPS13C, AKAP9, BRD4, PIGN, YWHAZ, EML2, RAB10, TGFBR3, RALGAPB, LRP12, COP1, OSBPL3, DIAPH1, GALNT10, NR4A1,
NCAPG2, ARID4B, ATXN2, ERC2, PITPNM2, NLN, KATNAL1, SLTM, EXOC4, RBM20, PPP1R9A, CD164, HSPG2, FAM13B, CRTC3, VTI1A, PUM2, PLA2G4A, ARHGEF2, RAPH1, PI4KA, ABCC4, TANK, KCMF1, CSTPP1,
MAPRE2, HEATR5A, WWTR1, AP2A2, SP3, ERRFI1, NPEPPS, ARID1A, CSGALNACT1, WAC, TARBP1, DDAH1, KIAA1549, POLE2, ZMPSTE24, LSM12, THSD7A, TNKS2, EPHX1, MRPS27, ARNT2, TRA2A, PYGL, MGLL, MPG,
FHIT, CPSF7, HGSNAT, CAPN2, CLOCK, CNTN1, SLC30A5, MAML2, GOLM1, BLVRB, MTCH2, EZR, DFFA, RPS21, TP53, BICC1, SKIL, SHLD1, FKBP10, GNB1, FTO, CLIP1, WIPI1, RASAL2, UBE3C,
PTPRF, RCN1, FARS2, PON2, VPS13B, CUL3, AGPAT3, LUC7L3, KDM2A, FAM177A1, ARIH1, CYSTM1, ITGB4, YAP1, TMEM181, POC1B, ESRRA, NFIA, WWP1, RIC8B, ABL2, TENT4B, CPSF1, FN1, MICU1,
CEP170, KIF3B, BMPR1B, ZC3H14, NUBPL, NRBP1, ZNF367, DIAPH3, AKAP8, PAQR5, EPRS1, STAM2, CP, QSER1, NCOR1, PHTF2, SLC39A9, GRAMD1A, PYGO1, ANP32A, FMN1, FOXN3, RNF24, AVL9, CERS6,
TMED9, SRSF10, LGALS12, SMC4, SNX29, CARS1, GALNT1, ZNF280C, SRPK2, ATP1B1, IRS2, TFPI, BAIAP2L1, HNRNPA2B1, MYADM, DENND5B, CD55, EDRF1, PLPP1, PPP6R3, CTSA, PRKCA, TMPRSS4, RPL29, USP8,
PLCB1, BBS2, MUC5B, ADGRA3, FBXL20, DNAAF9, SLC1A5, MAPK1IP1L, D2HGDH, MTMR12, SPAG9, RPS6KA5, PPFIBP1, IPO7, TLN1, USP34, ZNF33A, NINL, FOXK2, SLC38A2, TNRC6A, PHLPP1, PDIA5, SLC37A3, DAND5,
ZFHX3, PDE7A, CAMK2D, KIAA0319, LRMDA, EHBP1, AHI1, ZMAT4, RNASE12, ATP1B3, PLEKHH2, IMMP2L, TOPBP1, ATRX, TIAM2, EML4, RBM3, RHPN2, ARHGAP35, LIMCH1, SUCLG2, NR6A1, ESYT2, TRIO, PPCDC,
CHKA, SKIC3, ZFAND6, APP, DTNB, PUS7, PDXK, GTF2IRD1, PDS5A, MLXIP, PHF21A, SERPINE1, LSM14A, MVP, ST8SIA4, PPP1R13B, PPP1R21, CCNI, TTI1, SENP6, PPP2R3C, MSL2, KDM3B, CYP20A1, BRAF,
GPHN, PIK3C2A, NCEH1, DNAJC1, FBXL18, VEZT, ASXL1, SLC25A2, WWOX, USP53, PPP3CC, UBE2B, ETFA, ITSN2, VMP1, MDN1, PLD5, RC3H1, PITRM1, CUX1, NRG1, PRKAG2, SLC35F3, PDIA3, BTBD7,
ELP4, NQO1, PTGR1, H1-10, EGFR, SIN3A, RNF213, CNTNAP3B, CD44, TAOK3, ARHGEF28, UBP1, FOXP1, CTSD, SLC9A8, RPL8, RPS7, ARHGAP5, SBF2, SETD2, RECQL, TRAPPC9, RAB11FIP3, RABGAP1L, KIFC3,
TBC1D8, NBAS, PCSK6, UBN2, MUC5AC, GPRC5A, PRICKLE2, TCF7L2, DCAF10, USP47, AFF4, UBAP2, ZZEF1, PHF20, TTC19, CTTN, TMOD3, DNASE1, C5, NPM1, JMJD1C, EVA1C, LPGAT1, CADM1, ACTG1,
SND1, MUSK, UPF3B, HERC1, KIF13A, POTEF, SSH2, MIA2, RPL35, NUDCD3, RPS9, SEPTIN6, DENND4C, TCF12, PATJ, RBM33, PDLIM5, CEACAM6, PRRC2C, RNF145, N4BP2L2, GOSR1, RAB3GAP2, UBE2R2, QRICH1
